4-Chloro-2-Nitroaniline-1200 mg/kg in CMC-Rat-Kidney-3d
Rattus norvegicus, Enrichr library DrugMatrix

Set type: genes differentially expressed in rat or human cells and tissues after a compound
Resource: https://ntp.niehs.nih.gov/drugmatrix/

Up-regulated or higher (316):
Abcb6, Abcc4, Acaa1b, Acox1, Acsl4, Acss2, Acta2, Adamts1, Adh1c, Adhfe1, Adora3, Aifm1, Akr1a1, Akr1b1, Akr1b15, Akr7a3, Aldh6a1, Anp32a, Anxa1, Ap2m1, Apoe, Arid2, Arl1, Atf3, Atp1b1,
Atp1b3, Atp5f1c, Atp6ap2, Atp6v0e2, Atp6v1a, Atp6v1c1, Bach1, Bag3, Bcap31, Bpnt1, Btf3, Btg2, Bzw1, Ca2, Canx, Capg, Ccl20, Ccn2, Ccnl1, Cd63, Cd74, Cdh1, Cdv3l1, Cebpd, Chst10,
Ciapin1, Cib1, Cipc, Clcnka, Cldn3, Cldn7, Clpx, Clta, Clu, Comt, Coprs, Cp, Crb3, Crem, Cryab, Csrp1, Cstb, Cth, Ctsd, Ctsf, Ctsh, Ctsl, Cubn, Cxcl10, Cxcl11,
Cxcl16, Cyb5a, Cyb5b, Cyp1a1, Cyp2e1, Dab2ip, Dazap1, Dcn, Ddx27, Depp1, Dlg1, Dnaja2, Dnajb9, Dnajc8, Dpp7, Dusp2, Dync1i2, Eci3, Ednrb, Eef1b2, Ehhadh, Eif3g, Eif5, Emc3, Epb41l5,
Epcam, Ephx1, Etf1, Ethe1, Etnk1, Ets2, F3, Fbxo9, Fbxw5, Fgl2, Folr1, G3bp2, G6pc1, G6pd, Gadd45a, Galm, Gars1, Gclc, Gclm, Gda, Gdf15, Gdi2, Gldc, Glod5, Glul,
Glyatl2, Gpx2, Grhpr, Gsta2, Gstm1, Gsta3, Gstp1, Gstt3, Hdip1, Herpud1, Hmga2, Hmgn1, Hmox1, Hnrnpa1, Hprt1, Hspa5, Hspa8, Ifrd1, Igfbp3, Itprid2, Kcna2, Kdelr1, Klf6, Klf9, Kmo, Kti12,
Lcn2, Ldhb, Lgals3, LOC120101643, LOC120102456, LOC685548, LOC690109, Lrrfip1, Lyplal1, Mag, Manf, Mgp, Mgst1, Mif, Mmp2, Mrps18b, Mrps31, Mrps35, Mrps5, Msmo1, Ndel1, Ndrg1, Ndufa3, Nfe2l2, Nlgn2,
Npm1, Nptxr, Nqo1, Nr0b2, Nr1d2, Nr1h4, Nupr1, Pabir1, Pacsin2, Palm2akap2, Pbld1, Pcbp1, Pck1, Pecr, Per1, Perp, Pfdn2, Pgap6, Pgrmc1, Phb2, Plat, Plau, Plpbp, Pmvk, Pnpla2,
Pnrc1, Popdc2, Ppcs, Ppp2ca, Ppp2cb, Prdx1, Prelid1, Prpsap2, Psma2, Psma6, Ptgr1, Pttg1ip, Pxmp4, Pyroxd2, Rab17, Rab21, Rab6a, Rapgef5, Rarres2, Rbbp7, Rbm8a, Rbp1, Retsat, Rfk, RGD1563521,
RGD1564906, Rhoa, Rhoc, Rin2, Ripk4, Rnf181, Rpl23, Rpl32, Rpl6, Rpp14, Rps11, Rps17, Rps20, Rps3a, Rps8, Rraga, RT1-Da, Rufy1, S100a4, Sat2, Sc5d, Sdcbp, Sdhd, Secisbp2l, Selenbp1,
Septin4, Sertad1, Sertad2, Slc20a1, Slc22a12, Slc25a10, Slc25a25, Slc25a33, Slc2a1, Slc30a9, Slc38a3, Slc3a2, Slc4a4, Slc66a2, Slc6a18, Slc7a9, Smtnl2, Snx5, Sod2, Spp1, Spsb1, Srxn1, Stat3, Dst, Sypl1,
Syvn1, Tacr1, Tagln, Taldo1, Tardbp, Tes, Tmbim6, Tmem150a, Tmem205, Tmem252, Tnfrsf12a, Tnfsf12, Tns1, Tpm4, Tsc22d1, Tsc22d4, Tsen34, Tsku, Txn1, Txnip, Ube2b, Ube2f, Ube2z, Ubl3, Ubqln1,
Ugdh, Ugp2, UGT1A6, Upb1, Uso1, Usp2, Vmp1, Vps51, Wbp2, Wdr1, Wfdc2, Xpo1, Zfand6, Zfp354a, Zfp36

Down-regulated or lower (284):
Aadat, Abhd14a, Abhd14b, Acad8, Acadm, Acat1, Acsm2, Actr10, Acy1, Ahcy, Aif1, Ak3, Akt1, Alas2, Anapc5, Ankib1, Ankmy2, Ankrd10, Ankrd13c, Anpep, Aspa, Atp5f1d, Atp5mc1, Atp5mc2, Atp5pb,
Atp5po, Atrnl1, Bckdhb, Bckdk, Bkgd, Bmal1, Bola1, Bri3, Bsg, C1qbp, C5h1orf210, Calb1, Calm2, Calm3, Calml4, Camk2n1, Cbx6, Ccni, Cdkn2c, Cela1, Ces1c, Cfl1, Cggbp1, Chchd3, Chd1l,
Cisd1, Cltrn, Cmbl, Cmpk1, Cndp1, Cnppd1, Cnpy3, Coa5, Col4a5, Cope, Cox5a, Cox7b, Crtap, Cryz, Ctbp1, Ctdsp1, Cuta, Cux1-ps1, Cxcl12, Cxxc5, Cycs, Cyp2c11, Dcxr, Defb1, Degs1,
Dek, Dhrs11, Dhrs3, Dhtkd1, Dio1, Dlat, Dnpep, Dock8, Dpp4, Dus1l, Dusp7, Echs1, Eef2, Egf, Ehd1, Eif2s1, Eif4g2, Eln, Enpep, Espn, Fahd2a, Fbh1, Fbln5, Fbp1, Fem1b,
Fgf9, Fgfr2, Fmo3, Furin, Fxyd2, Galnt11, Gamt, Gatm, Gbe1, Gc, Get4, Gfm1, Gng13, Gpm6a, Gpx3, Gucy1b2, H1f0, Haao, Hadhb, Hao2, HIST1H4B, Hnmt, Hs1bp3, Hsbp1, Hsd11b2,
Hspa4, Hspe1, Ibsp, Igfbp5, Igsf11, Immt, Inmt, Ip6k1, Irf2bpl, Kank1, Khk, Kiaa1191, Klc1, Pnp, Krt7, Lactb2, Lage3, Lamp1, Laptm4b, LOC103690178, LOC302085, Lrp2, Ltbp4, Macroh2a1, Maf,
Map4k3, Marcks, Mavs, Mdh2, Mgat4b, Micos10, Mpc1, Mpnd, Mpst, Mrpl28, Mrpl53, Mrps23, Mrps33, Msrb1, Mtarc2, Mxd4, Ndfip1, Ndufb10, Ndufb11, Ndufb5, Ndufb8, Nedd4, Nek7, Nek9, Nherf1,
Nid2, Nit2, Nlrp6, Nme2, Nnt, Nomo1, Nrep, Nudt4, Oplah, Osbp, Osgin1, Pcca, Pccb, Pgam1, Pgk1, Pklr, Plbd2, Plcg1, Pmpca, Polr2f, Ppfibp1, Ppp1r1a, Ppp1r1b, Prc1, Prdx2,
Prkar2a, Proc, Prph, Psmb7, Psmd11, Psph, PTHR1, Ptpn6, Pts, Rab11a, Rack1, Raly, Rap1gap, Rdh16, RGD1565889, Rmnd5a, Rpl10, Rpl39, Rps15, Rps6, Rpsa, Samm50, Selenof, Selenop, Sephs1,
Sephs2, Serp1, Sfrp2, Shmt2, Slc16a1, Slc19a1, Slc22a1, Slc22a18, Slc22a2, Slc25a3, Slc25a30, Slc37a4, Slc39a8, Slc3a1, Slc6a8, Slc7a12, Slco1a1, Slco1a8, Smndc1, Snw1, Snx3, Sostdc1, Sparc, Spp2, Stmn1,
Stmp1, Stt3b, Sult1a1, Sult1c2a, Tceal9, Tcp1, Tff3, Tgoln2, Thada, Timm13, Tln1, Tmed7, Tmem14c, Tmem183a, Tmem223, Tmem256, Tpcn1, Tpp1, Tram1, Trappc2, Trim35, Tspan3, Tuba1b, Tubb5, Umod,
Uqcrc2, Urod, Vdac2, Wdr13, Wdr77, Wsb2, Xpr1, Xylb, Zdhhc16
